Silenced gene: RNASE7
Species: Homo sapiens
Database: CM4AI KOLF21J CRISPRi Gene Perturbation Atlas, Harmonizome

Up-regulated genes (217):
ABCA8, ACER1, ACHE, ADRB2, AGTR1, AKNAD1, AKR1C8, AMHR2, ANXA9, APOH, ARF1, ARHGAP6, ARL17A, ART5, ASB10, ASGR2, ATP2A1, ATP2B3, B4GALT3, C10orf67, C10orf90, C13orf46, C17orf113, C18orf63, C1orf232,
C5orf46, CACTIN, CALCA, CCDC62, CD300LF, CD8B, CDH19, CHADL, CLDN16, CLEC12A, CLEC14A, CLUL1, COL22A1, COL2A1, COMMD1, CPA2, CPN2, CRB1, CSNK2A2IP, CYLC2, CYP2A6, CYP2W1, DAG1, DCSTAMP, DLK1,
DMTN, DNM2, DUSP14, EMCN, EMP2, ERVFRD-1, EXOSC6, F2R, FAM153A, FAM240A, FAM240B, FAM246C, FOXL1, FRG1, GBP4, GDNF, GFI1, GJB6, GJD2, GLT6D1, GOLGA7B, GOLGA8B, GPR35, GPR55, GPRC6A,
GRM6, GTF2IRD1, GZMM, HAPLN2, HBG1, HCRT, HPGDS, HPS3, HRG, HSD17B3, HTR3C, IGIP, IL27, INSM1, ITGB1BP1, KCNJ8, KCNK9, KLHL34, KMO, LGALS14, LKAAEAR1, LRRC74A, LRTM3, LY6G6F, MB,
METTL25B, MRGPRE, MTX1, MYH1, N4BP2L2, NDEL1, NLRP14, NPIPA7, NPIPB9, NR4A3, OCSTAMP, OLAH, OLFML2A, OLIG1, OR1B1, OR1C1, OR56A4, OR9Q1, OVOL3, PABPC1L2A, PATJ, PAX5, PCDHA3, PCDHB12, PCDHGB5,
PDE10A, PGAM2, PHF21B, PITX1, PLA2G2C, PLAAT2, PLCL1, PLGLB1, PNLDC1, POSTN, POU3F1, PPP1R14D, PPP1R27, PRDM13, PRKRIP1, PRSS37, PRSS38, PRSS41, PRSS54, PRTN3, PTGER1, PTGER2, PTGFR, PYHIN1, RASL10A,
RBM44, RBP4, REDIC1, RGPD3, RHOT2, RIN2, RIOX2, RMDN3, RSPO3, RTBDN, RUNDC3B, SCN2B, SDR16C5, SEMA6B, SHISA3, SLC25A51, SLC28A3, SLC7A9, SMIM36, SOX1, SPATA3, SPATA31H1, SPC25, SPDYC, SPINT4,
SPMIP1, SPR, SPRR2E, SRL, SSR4, ST8SIA4, STEAP4, STMN3, STMN4, STMND1, TBC1D26, TBC1D3I, TCAP, TCERG1L, TENT5C, TEP1, TEX38, TGM4, TINAGL1, TMEM121, TMEM255A, TMEM276-ZFTRAF1, TMEM39B, TMEM43, TMPRSS7,
TNFRSF19, TNIP3, TRPV5, TSKS, TSPAN8, UCN, UPK3BL2, VIPR1, VWA7, WEE2, WFDC5, XRCC4, ZDHHC8, ZNF467, ZNF471, ZNF565, ZNF98
